# F8A1

Organism: Homo sapiens
Source: CM4AI KOLF21J CRISPRi Gene Perturbation Atlas, Harmonizome

Up-regulated genes (272):
ABCA9, ABCC3, ACOT1, ADSL, AGAP2, AKR7L, AMBP, AMHR2, APLP2, APRT, APTX, ARHGEF38, ARL13A, ARPC4, ASCL5, AVP, AVPR1B, BCKDHB, BEAN1, BIN2, BNC1, BPIFC, BTBD19, C2CD4C, C3AR1,
CACNG2, CAMK2B, CAPNS2, CATIP, CBLB, CCDC13, CCDC175, CCDC198, CCDC66, CCER2, CCSER1, CD101, CD8A, CDCP1, CDKN2A, CEACAM16, CEP44, CFAP53, CFHR3, CHRD, CHRNB2, CIMAP2, CKM, CLCN5, CLEC19A,
CLEC4C, CLEC7A, CLEC9A, COPZ2, CPB2, CPPED1, CREBBP, CREBRF, CRHR1, CRTAP, CSTA, CYP17A1, CYP2A13, DCDC2B, DDB1, DIO2, DNAJC25, DUOX2, EGFR, ELFN1, EMCN, EMP1, EPHX4, ESYT2, ETV2,
ETV3L, F5, FAM204A, FBXL8, FGF21, FGF4, FKBP6, FLI1, FOXA1, FUT6, GABRD, GAL3ST2, GAS2L1, GJA10, GJB1, GJC2, GLIPR1L2, GNAT3, GNAZ, GP1BB, GPC6, GPR68, GPR85, GPRC6A, GSDMA,
GTF2I, GTSF1, H2BC13, HCN3, HES2, HGD, HKDC1, HLA-DPA1, HLA-G, HMGCLL1, HPS6, HSPA6, HSPB2, IGF1, IL17C, IL21R, IL22RA1, IL27, IL4I1, IMPG1, IRAG2, ITGA11, ITM2C, ITPRID1, JPT2,
KCNA1, KLHL41, KNG1, KRT80, LAIR1, LCN10, LCN12, LCP1, LDHAL6A, LHX6, LIPH, LONRF2, LRRC15, LRRC31, LRRC43, LRRC56, LYL1, LYVE1, MAEL, MAMDC4, MAPK11, MAPK8IP2, MDFIC2, MGAM, MGP,
MLANA, MMD2, MNAT1, MRC1, MRTFA, MS4A1, MSLN, MTCL2, MYBPC1, MYF6, MYOC, NAALADL1, NCOA5, NLRP10, NOL12, NPY5R, NTM, NWD1, OR2A7, OR2B6, OR56A1, OR56B1, OR5B12, OR9Q1, PALM3,
PCDHA7, PCDHGA1, PCDHGA11, PDCL2, PDGFRA, PDGFRL, PDILT, PIAS3, PLAT, PLPP1, POLR2L, PPP1R9A, PRAP1, PRSS50, PSKH2, PSORS1C2, PTCRA, RAG2, RGL4, RHOBTB1, RHOV, RIPPLY3, RLN3, RNF225, RNF39,
ROBO2, RORC, RPS16, RSPH4A, RSPO4, RTL9, RUMY3, RXFP1, RXYLT1, S100A1, S100A14, SACK1F, SCN7A, SCRT2, SELE, SEMG1, SERINC4, SERPINI2, SERTM2, SGCA, SH2D6, SIX6, SLC12A3, SLC2A7, SLC38A3,
SLC38A7, SLC6A16, SLC6A19, SMPDL3A, SOWAHD, SOX4, SOX7, SPAM1, SPATA31F1, SPDYC, SPNS2, SSBP4, ST6GALNAC2, STKLD1, STRC, SYPL2, TATDN3, TEX46, THOC6, TMEM107, TMEM37, TMPRSS12, TMPRSS7, TRIM54, TRPC6,
TSC22D4, TSPYL2, TSSK4, UNC93A, UPK1A, VASN, VSIG8, VSTM2B, WDPCP, WDR64, WNT8B, XCL2, ZBTB16, ZC2HC1A, ZDHHC12, ZDHHC19, ZFYVE19, ZNF436, ZNF492, ZNF534, ZNF726, ZPBP
